# LJP006 A375 24H-PD-0325901-3.33

Organism: Homo sapiens
Source: Enrichr library LINCS L1000 Chem Pert
Set type: genes differentially expressed after treatment with a drug or compound
Resource: https://clue.io/

Up-regulated or higher (213):
ABHD4, ACKR3, ACTG2, ADGRL1, AHNAK2, ALDH1A1, ALDH3A2, ALDOC, ANXA4, APOD, ARL6IP5, ASS1, ATF3, ATP1A2, ATP1B1, BBS1, BEX1, BEX4, BST2, C1R, C1RL, C1S, C3, CAPN1, CAPN3,
CBLB, CCN3, CD14, CDKN1A, CDKN1C, CFB, CFD, CIRBP, CKB, CNN1, COL14A1, COL18A1, COL21A1, CP, CPQ, CRIP1, CRYAB, CTSF, CTSH, DCN, DDR1, DDR2, DECR1, DEPTOR, DES,
DHRS1, DHX40, DIXDC1, DNAJB2, DUSP22, E2F2, EFEMP1, EFEMP2, EFNA1, EPHX1, F13A1, FDXR, FEZ1, FKBP1B, FOSB, FOXO3, FOXO4, FTH1, GANAB, GAS1, GBP2, GOLGA8H, GPM6B, GSN, GSTA4,
GSTK1, GSTM3, GSTT1, GULP1, H2AC6, H2BC5, HCFC1R1, HLA-E, HMG20B, HMGN3, HMOX1, HOOK2, ID2, IDH1, IGFBP5, ISYNA1, JUN, JUP, KIFAP3, KLHL24, KRT15, KRT19, LAMB2, LMBRD1, LMOD1,
LTBP3, MAF, MAGEA3, MAGED1, MAGED2, MATN2, MDK, MEF2C, METRN, MGP, MINDY1, MTSS1, MUC1, MVP, MXI1, MXRA5, MYL9, MYLK, NCAM1, NDRG2, NEAT1, NEU1, NFIL3, NFKBIA, NME3,
NOL3, NPEPL1, NRCAM, NUPR1, OBSL1, OLFM4, OLFML2A, ORAI3, OSR2, PADI2, PBX1, PBXIP1, PDGFC, PDGFD, PDLIM1, PDZRN3, PGGHG, PHYH, PIK3R1, PIR, PLEKHB1, PLPP1, PNRC1, POLD4, PPIC,
PRAF2, PRKD1, PROM1, PRUNE2, PTN, PYCARD, PYGL, RABAC1, RARRES1, RARRES2, RBP1, REEP1, ROGDI, RSRP1, RUNX1T1, SAT1, SCGB2A1, SCNN1A, SCPEP1, SCRG1, SELENBP1, SEMA3B, SERPINA5, SERPINB6, SERPINF1,
SH3BGRL, SIDT2, SLC67A1, SLC6A8, SMARCD3, SORBS2, SOX2, SOX4, SPAG4, SPATA20, SPON2, SSPN, ST6GALNAC2, STON1, SULF1, SULT1A1, SULT1A2, TAGLN, TCF25, TM7SF2, TMT1A, TNFSF10, TNNC1, TNNT1, TNS3,
TOX, TP53I3, TPD52L1, TPM2, TPP1, TPPP3, TRIM2, TXNIP, VAT1, VAV3, VPS13B, WFDC2, YPEL5

Down-regulated or lower (190):
HMGA2, SRSF7, ODC1, DTL, MCM4, KIF23, NT5E, GINS2, RACGAP1, HES1, ITGA6, ECT2, RRS1, KIF11, EXO1, PBK, BUB1, PDLIM5, KRT18, CENPE, CDC20, FCN1, SH2B3, POLE2, PLAUR,
HNRNPAB, PPARG, MCM10, TCP1, ACSL3, GINS1, NOP16, TDO2, ORC6, MCM6, ZWINT, PHLDA2, GPRC5A, PFAS, CDK2, BCL2, MELK, SHCBP1, NRGN, SLCO4A1, HMGA1, PCLAF, S100A9, ITGB5, SMC4,
CDK1, FOSL1, SEH1L, NFE2L3, TXNDC9, MTHFD2, SPC25, CKS2, RFC3, TOP2A, LMNB2, EIF4E, TSR1, SPTAN1, GNG11, DOCK4, AURKB, CXCL1, GTPBP4, MGLL, UPP1, TLR4, PNP, PLA2G7, HELLS,
FABP5, MCM3, HSPH1, SPRY4, DSCC1, CDC45, SUV39H1, TM4SF1, EPHA2, ASF1B, ENC1, MAP2K3, CDC6, TCL1A, KIF14, ACAT2, SLC43A3, VRK1, SRGN, POLR1G, KIF15, CENPU, GALNT6, CD24, IL13RA2,
NET1, NUP50, DUSP5, BRCA1, HJURP, NETO2, IGHM, DLGAP5, CEMIP2, KIF18B, NEIL3, DUSP6, ETV4, SPRY2, RFWD3, CENPA, CDCA4, CIT, RAD51, HBEGF, CHORDC1, AURKA, TPX2, DDX21, MSH2,
DKK1, MAD2L1, COL4A2, MCM7, MYBL2, CKS1B, CEP55, ATAD2, MAK16, BIRC5, UBE2C, GTSE1, KIF4A, PAICS, TIPIN, EIF4EBP1, RFC2, NCAPG, PRIM1, CENPF, DHRS2, IGFBP3, RRM2, CCNA2, EREG,
CENPN, HSPA8, PMAIP1, FASN, ANP32E, TRIP13, DUSP4, LARP4, YKT6, PHLDA1, CCNF, SRM, TTK, PLEK2, CDC25A, HSPA6, FBP1, MYBL1, RAD51AP1, HSPA1A, BASP1, MTHFD1, TMPO, IER3, HMGB2,
DCLRE1C, MKI67, TSPAN5, BOP1, FEN1, CDC25B, ASPM, DCBLD2, ELK3, NOLC1, PPAT, PPIF, SLC20A1, RANBP1, FANCI
